BRD-A01346607_FLUMETHASONE_HA1E_24.0_h_10.0_um
Homo sapiens, Harmonizome dataset LINCS L1000 CMAP Signatures of Differentially Expressed Genes for Small Molecules

Set type: small molecule perturbation
Association: gene-small molecule associations by differential expression of gene following small molecule perturbation
Measurement: gene expression by L1000 assay

Increased expression (38):
1060P11.3 ADGRF5 AGTPBP1 AREG ARHGDIB ASS1 CA12 CA2 CD163 CDH3 CHI3L1 CLEC5A CLPX COL10A1 DDIT4 FAH GLUL HCLS1 IFNAR1 IFNGR1 IPO13 LAPTM5 NNMT PTGER4 RAB33A
RGCC S100A8 SCGB1D2 SERPINE1 SGK1 SKIC8 SLCO4A1 SNAI2 SOD2 TIPARP TSC22D3 VSIG4 ZFP36L2

Decreased expression (55):
ACTA2, ADGRG1, AKAP12, AKR1B10, ALDH1A3, ANXA1, ANXA2, BMERB1, C2CD2, CAPN2, CDH2, COLEC12, CSGALNACT1, DSP, FGF13, FLRT2, GAD1, GATM, GPX3, HES1, HOXB2, HSPA8, IGFBP3, IGFBP5, IGHD,
IGHM, IGKV1-5, IGKV3-20, IGLJ3, JCHAIN, LGALS3, MAF, MBNL2, MGP, MOK, NET1, NFIB, NR2F2, OAS1, PBX3, PDGFA, PDGFC, PTN, PTPRN2, ROBO1, RPS11, RPS26, S100A6, S100A7, SERPINE2,
SFRP1, SOX9, SPATS2L, TCF4, WWTR1
